Organism: Homo sapiens
Source: Harmonizome dataset LINCS L1000 CMAP Chemical Perturbation Consensus Signatures
Set type: small molecule perturbation
Association: gene-small molecule associations by differential expression of gene following small molecule perturbation
Measurement: gene expression by L1000 assay

Increased expression (241):
NPY6RP, AK5, SGCE, SH2D3C, TOX, PCBD1, PLA2G4C, LIMS3, PGRMC1, RALGPS2, HPSE2, LCE2B, EMID1, ENDOD1, PHC3, ITPR2, SCIN, ABI3BP, MMP27, CTSC, MAGED2, ITGA4, MRPL12, SIX1, HADHB,
SCN10A, MAB21L1, ATG10, OGFOD3, FANCL, VIM, FOXI1, CSN3, PRSS12, GRPR, ERAP1, FKTN, RET, GNL3L, PIP, MINDY3, DOCK10, STAB1, CEP70, CDKN2A, PSG7, IL20RA, GNG12, DNAH2, ACSM1,
PSG1, SPRY1, KLHL28, DSC1, ATF6B, AHR, FN3KRP, DPP4, CXCR4, HFE, PCDH12, CDC14A, TAF1D, MRPS30, CTSL, IL37, PIEZO2, LGALS13, DYM, F2RL2, FBXW10B, KLHL29, NOAZFP, PSG4, UBE2N,
ATP5MC2, BANK1, RBMS3, LPAR1, OSBPL1A, PROCR, GIMAP6, GRM6, SP100, CCDC68, TMEM50A, GNAT2, PRPS2, PRKG1, RCAN2, PIGK, TMEM204, FRMD4A, HLA-F-AS1, ARL6IP5, GATC, PPEF1, DCHS1, LGALS1, VPS53,
VBP1, GOLIM4, TRIO, MRPS16, ACKR4, DDX60, FPGT, PLXDC1, SLC39A6, GDF10, FAM110B, ADGRF5, POM121L2, SPRY4, HHAT, HOXB7, TNIP2, SLC12A7, IER5, TCP10L, TLR2, CACNB2, LIMS1, WSCD2, CEP83,
CD34, TCHH, FLRT3, OGG1, GOLGA2P5, SNRPF, TWIST1, GDF11, ANXA2, FAM174B, MTUS1, ANXA2P2, FAR2, MRPS15, PEG10, MRPL9, RECK, EFCC1, CHSY1, PTGER2, C1orf50, MBTD1, ENOPH1, PPFIBP1, ZBTB24,
ARMC9, PROS1, ZFHX4, NGFR, CNIH4, PTBP2, TASL, SERPINB1, PHAF1, MTMR2, RAB8A, NRIP1, F2R, OAS3, RGS5, GPR20, RAB40B, TMEM126B, ICAM1, MRPL3, AMPD3, HSPA9, ASPSCR1, HSD17B7, ZNF573,
TMEM120B, DNAJC9, OPRPN, LIMA1, LYRM4, LOC100130331, DIS3, RBPMS, PYCARD, ZNF345, ABCB1, DYNC2LI1, SLC17A4, CDSN, ABL2, LIMCH1, PGLYRP4, MARCKS, DRAM1, SPRY2, ADCY7, RIMS2, NME1, TBCB, KCNJ2,
NQO2, GDNF, OLFML2A, ARMCX3, F2RL3, MTUS2, PNPO, APAF1, NME6, TMLHE, CTDSPL, ARSJ, RPL23AP32, SMUG1, NXT1, UBA2, RAPGEF5, ZNF44, NNMT, ARL15, SNRPE, OGFOD1, LINC00588, INSL3, GOLM1,
TAF4B, KCNC3, MICAL1, TNFSF10, CCZ1B, TBXA2R, UNC5C, ZNF536, TMEM131L, BCKDHA, KCNJ9, WDR45B, H2BC14, BCL6, RFXANK, CHD9

Decreased expression (247):
ESPL1 PPP1R1A ORM1 CDC25A RXRA FURIN CES1 FOXJ2 RPL21 RAD51 CTRL RPS23 ZNF106 OLFM4 ZC3H13 KRT13 SRF MAD2L1BP CDK8 ADGRA3 ASH2L RPL7A GRP GPR162 FGFR3
HIC2 RANBP3 CDC37L1 AARS1 BAZ1B SLC5A2 AREG FAM153A PAX9 RECQL4 CELA2B CELP ST7 HOXD11 CLTCL1 CTSB POLQ RPL23A KIF5C EML3 RPL41 MST1 MACROH2A2 TMEM158 H2BC21
BLM CPA1 LIMS2 VPREB3 MCM10 REG1A CACNA1H CAMK2B RNF123 TRAPPC9 FBXO41 MKI67 SLC6A16 CNN1 CAMSAP1 XRCC6 CLSTN1 KDM5B BCORL1 MSL1 IL1RN CHMP4A HGFAC LMOD1 NUDT1
NCAPH DPF1 ZDHHC4 GJB5 AGO4 HOXD10 ZNF646 RBM38 TCEAL2 CEP55 JAK2 MAGEA8 TNPO2 RCL1 PCSK1N ZBTB14 RRP1B BANP CHAF1B RPS18 PARP16 RUBCNL SPAG11B MYH11 CPSF1
WDHD1 POP1 ITCH PLEKHJ1 TMPRSS11E ATOSB HAND2 DGCR11 NCAN FAM53B WASF2 ZBTB39 R3HDM1 BCL2L2 MED9 DEDD POLE PKP1 PBRM1 TATDN2 EREG FAM168B PPP2R5D CBFA2T2 KDM7A
RESF1 C5AR1 ID4 BAHD1 MEPE CENPO PLA2G7 PBX2P1 ZMIZ2 RAB22A ALDH4A1 SYK DBF4 GDAP1L1 INPP5J POLG SLC7A10 IGFALS ATAT1 MYL1 LRRC47 BRS3 ZNF215 NEO1 SFMBT1
PLK1 DENND4B KCNMB1 CNOT1 THADA ROM1 UNC119B S100P MIOS TRIM17 PPP4R3B CDK12 SOX2 TYRO3 DDX56 GYG2 TOP3B LOXL3 TAF15 CYRIA PITX3 SETD2 ASGR1 TREML2 KCNJ6
DTX3 SLC5A6 GLUL CYP2C9 UBE4B POLDIP3 MAT1A NOTCH2 NKX2-2 SLC11A1 IL10RA SERPINA4 SMARCC1 AGO2 MYD88 CBX6 IRF6 BMP7 PUS3 FKBP6 KIF18B PNPLA2 MFN2 RPS4X DNAAF5
EEIG1 KDM2A IQCE ULBP2 HAUS6 MMP9 REG3A ALOX12 OSBPL11 NPTN ST13 NKX2-5 INS FXYD3 STIMATE ILF3 DUSP26 CELA3A CELA2A PDXDC1 TBL1X PPP2R2D NEK4 ARHGEF4 DLX5
CELA3B CYP4F3 DLGAP1 KLHL18 VSNL1 ADPGK OSGIN1 KCNB1 DKKL1 RAPGEFL1 CSK USP47 SEMA6C PKMYT1 ABCC10 PRTN3 SIDT2 FIRRM TPSAB1 PRKAR2A ARHGAP17 S100A5

Set: BRD-K49864183
